Set: CPC012 PC3 6H-BRD-K35004659-10.0
Species: Homo sapiens
Database: Enrichr library LINCS L1000 Chem Pert
Set type: genes differentially expressed after treatment with a drug or compound
Resource: https://clue.io/

Up-regulated or higher (32):
- ADH5 (alcohol dehydrogenase 5 (class III), chi polypeptide)
- RARB (retinoic acid receptor beta)
- JMJD7 (jumonji domain containing 7)
- CASKIN2 (CASK interacting protein 2)
- APOA1 (apolipoprotein A1)
- ARL8B (ARF like GTPase 8B)
- ST3GAL6 (ST3 beta-galactoside alpha-2,3-sialyltransferase 6)
- PARD3 (par-3 family cell polarity regulator)
- ANO10 (anoctamin 10)
- ARHGAP22 (Rho GTPase activating protein 22)
- BIRC2 (baculoviral IAP repeat containing 2)
- ATXN2L (ataxin 2 like)
- CCDC144A (coiled-coil domain containing 144A)
- GRN (granulin precursor)
- HIC2 (HIC ZBTB transcriptional repressor 2)
- ARHGAP19 (Rho GTPase activating protein 19)
- KIF1C (kinesin family member 1C)
- NUBP2 (NUBP iron-sulfur cluster assembly factor 2, cytosolic)
- KLK13 (kallikrein related peptidase 13)
- DDB2 (damage specific DNA binding protein 2)
- AOAH (acyloxyacyl hydrolase)
- RFC5 (replication factor C subunit 5)
- TCP11L1 (t-complex 11 like 1)
- ATP6V0E1 (ATPase H+ transporting V0 subunit e1)
- DCAF11 (DDB1 and CUL4 associated factor 11)
- NR2E3 (nuclear receptor subfamily 2 group E member 3)
- GABRA6 (gamma-aminobutyric acid type A receptor subunit alpha6)
- APOE (apolipoprotein E)
- FLJ42627 (uncharacterized LOC645644)
- CLCNKB (chloride voltage-gated channel Kb)
- ARMC1 (armadillo repeat containing 1)
- GMFB (glia maturation factor beta)

Down-regulated or lower (17):
PSME2 MAPKAPK2 CNTLN HROB IL6ST TFDP1 ADM DAXX BHLHE40 FBXO28 STAT5B COL6A1 NPRL3 LSR JMJD6 ARHGAP25 GP2
